CPC014 HA1E 6H-BRD-K04923131-10.0
Homo sapiens, Enrichr library LINCS L1000 Chem Pert

Set type: genes differentially expressed after treatment with a drug or compound
Resource: https://clue.io/

Up-regulated or higher (79):
- ADD3 (adducin 3)
- ADRA1A (adrenoceptor alpha 1A)
- ARFRP1 (ARF related protein 1)
- ATP2B3 (ATPase plasma membrane Ca2+ transporting 3)
- BTF3P11 (basic transcription factor 3 pseudogene 11)
- C5 (complement C5)
- CCR3 (C-C motif chemokine receptor 3)
- CLIP1 (CAP-Gly domain containing linker protein 1)
- DCAF11 (DDB1 and CUL4 associated factor 11)
- DLEC1 (DLEC1 cilia and flagella associated protein)
- ECD (ecdysoneless cell cycle regulator)
- EPCIP (exosomal polycystin 1 interacting protein)
- FAM234B (family with sequence similarity 234 member B)
- FASTKD1 (FASTK mitochondrial RNA regulator 1)
- GUCY1B2 (guanylate cyclase 1 soluble subunit beta 2 (pseudogene))
- GUF1 (GTP binding elongation factor GUF1)
- HNRNPA3 (heterogeneous nuclear ribonucleoprotein A3)
- IER3IP1 (immediate early response 3 interacting protein 1)
- IFNA2 (interferon alpha 2)
- IGFBP1 (insulin like growth factor binding protein 1)
- IL16 (interleukin 16)
- IL22RA1 (interleukin 22 receptor subunit alpha 1)
- IMPDH1 (inosine monophosphate dehydrogenase 1)
- INTS9 (integrator complex subunit 9)
- ISYNA1 (inositol-3-phosphate synthase 1)
- ITGA2B (integrin subunit alpha 2b)
- ITGB5 (integrin subunit beta 5)
- ITM2B (integral membrane protein 2B)
- ITSN1 (intersectin 1)
- JUN (Jun proto-oncogene, AP-1 transcription factor subunit)
- KATNA1 (katanin catalytic subunit A1)
- KAZN (kazrin, periplakin interacting protein)
- KCND3 (potassium voltage-gated channel subfamily D member 3)
- KCNJ12 (potassium inwardly rectifying channel subfamily J member 12)
- KIF18B (kinesin family member 18B)
- KIFC3 (kinesin family member C3)
- KRT31 (keratin 31)
- LCN2 (lipocalin 2)
- LHX3 (LIM homeobox 3)
- LILRB3 (leukocyte immunoglobulin like receptor B3)
- MAP3K3 (mitogen-activated protein kinase kinase kinase 3)
- MARS1 (methionyl-tRNA synthetase 1)
- MFNG (MFNG O-fucosylpeptide 3-beta-N-acetylglucosaminyltransferase)
- MIS18A (MIS18 kinetochore protein A)
- NCR1 (natural cytotoxicity triggering receptor 1)
- NR4A2 (nuclear receptor subfamily 4 group A member 2)
- NR4A3 (nuclear receptor subfamily 4 group A member 3)
- NRP1 (neuropilin 1)
- OSM (oncostatin M)
- PCNA (proliferating cell nuclear antigen)
- PHC1 (polyhomeotic homolog 1)
- PLSCR2 (phospholipid scramblase 2)
- PLXDC1 (plexin domain containing 1)
- POLR2I (RNA polymerase II subunit I)
- PPFIBP2 (PPFIB scaffold protein 2)
- PPIA (peptidylprolyl isomerase A)
- PTMA (prothymosin alpha)
- RFX1 (regulatory factor X1)
- RPL31 (ribosomal protein L31)
- RTN3 (reticulon 3)
- SLC22A1 (solute carrier family 22 member 1)
- SLC29A1 (solute carrier family 29 member 1 (Augustine blood group))
- SNAPC3 (small nuclear RNA activating complex polypeptide 3)
- SRC (SRC proto-oncogene, non-receptor tyrosine kinase)
- ST8SIA3 (ST8 alpha-N-acetyl-neuraminide alpha-2,8-sialyltransferase 3)
- TBC1D1 (TBC1 domain family member 1)
- TG (thyroglobulin)
- TGM2 (transglutaminase 2)
- TRAM2 (translocation associated membrane protein 2)
- ULK2 (unc-51 like autophagy activating kinase 2)
- ZKSCAN4 (zinc finger with KRAB and SCAN domains 4)
- ZNF10 (zinc finger protein 10)
- ZNF821 (zinc finger protein 821)
- ZNF83 (zinc finger protein 83)
- ZSCAN18 (zinc finger and SCAN domain containing 18)
- ZSCAN2 (zinc finger and SCAN domain containing 2)
- ZSCAN5A (zinc finger and SCAN domain containing 5A)
- ZSWIM1 (zinc finger SWIM-type containing 1)
- ZWILCH (zwilch kinetochore protein)

Down-regulated or lower (59):
CLDN15 APBA1 CENPC HEG1 PHKG2 MTCL1 APOC1 DENR EHMT1 EML3 ASGR2 CACNB1 DMP1 IQGAP1 LDB3 APOC4 DDR1 CTSE CALM1 CAV1 CUL4A ARPC2 CCHCR1 GSDME EPOR
BRCA2 GSTZ1 ARL4C C6orf62 ASPN CYP51A1 CACNA1I FLOT1 CHD7 DNAI2 ARHGAP25 ADM ACTR5 MELK SLC14A2 CCL5 CBL HNRNPH2 DDR2 DMWD TOP2A SKIC2 CAPZA2 HSD17B12 H2BC8
COPS8 DLAT CGREF1 CHIC2 MAPKAPK5-AS1 ADCY2 GGA1 HADHB FFAR2
